Organism: Homo sapiens
Source: Harmonizome dataset Tahoe Therapeutics Tahoe 100M Perturbation Atlas
Set type: drug perturbation
Association: gene-drug perturbation associations by differential expression of gene following drug perturbation
Measurement: gene expression by RNA-seq

Increased expression (100):
EEF2 LGR5 LPIN1 EXT1 ACTG1 SPTBN1 FMN1 FTH1 DSCAM NFE2L1 RNF213 MYCN RPL4 HNRNPA2B1 DDIT4 PRRC2C HSPA8 TRIO VEGFA EIF4B MYH9 TRIB2 TANC1 MMP2 SMAD3
TPST1 EIF3A SRRM2 IGF1R APP AHNAK EEF1G HIVEP2 TLE4 RPL7A CD55 PTMA AOPEP NPM1 VGF MEIS2 CALR PRPF8 CLTC HIF1A GAB2 TENT5A POLR2A DNAJC5 HNRNPU
ZMIZ1 ADARB1 KLHL13 SPAG9 SEPTIN9 USP36 TBX2 COL3A1 DDX39B FDXR SREBF2 DDX42 RPL3 SIK2 COL4A2 NCOR2 SLC6A6 SF3A1 ARID5B RPL23 COL6A1 WAC PPP1R15A PIP5K1A SET
DDX5 GPCPD1 B2M PCBP3 KHDC4 NR4A1 SSBP3 EIF4A2 CTSB RAD23B SH3BP5 SLC16A3 PRRC2B AMOTL1 GLCCI1 ADAMTS9 DLG5 PSD3 PPFIA4 CASC3 ZC3H13 TPR SH3PXD2B ITPRID2 MYL6

Decreased expression (100):
IGF2, DDX1, NRG1, RBPJ, LINGO2, PABPC1, GAPDH, NALF1, PHLDA1, REV3L, NDRG1, LIMCH1, ZBTB20, BMPR2, SOS1, BCAT1, BPTF, GDF15, HSP90B1, HILPDA, CPED1, RBMS3, SLITRK6, EXOC4, TANC2,
CADM2, KDM5B, SCD, GULP1, HSPA5, PTPRD, ASH1L, CENPF, B3GALT1, ZNF292, MAML2, DCAF7, CACNA2D1, SCN9A, PDIA3, STARD4, SYT1, CDH13, LRFN5, RTN4, VIM, STXBP5, THSD4, DLC1, DTNA,
DIAPH2, RPL34, CEMIP, COL4A5, PCDH9, STC1, MEF2A, FAM162A, C1orf21, PACS1, HMGA1, SMC4, BAZ2B, ZCCHC7, DPH6, UBE2E2, BRWD1, SEC31A, ENO1, PFN1, ANKIB1, KCNIP4, ARL6IP1, HMGA2, USP34,
ZNF609, LRRC7, SCFD1, TOP2A, PRKCA, HNRNPC, SEPTIN7, LRBA, SLIT2, NFIX, ATF4, ARID2, PCDH7, KMT2A, MBTD1, VDAC1, ERRFI1, SRP54, PLOD2, SKIC3, EPHA3, TOX, TXNRD1, IL1RAPL1, VCL

Set: Delamanid_CHP-212
Delamanid perturbation in CHP-212 cell line (Tahoe Therapeutics)
